HMGCL
Homo sapiens, CM4AI KOLF21J CRISPRi Gene Perturbation Atlas, Harmonizome

Up-regulated genes (284):
ACKR4 ACTA2 ADAM33 ADGRG3 AKAP6 AKR1B15 ALPP AMPD1 ANKRD29 ANXA8 ARHGAP36 ARR3 ARRDC2 ASB4 ASGR2 ASNS ATL2 ATOH8 AWAT1 AZI2 BCO1 BCO2 BNC1 BOD1L2 BTNL8
C11orf91 C17orf107 C1orf185 C1orf87 C2CD4A C3orf22 C5orf47 C9orf57 CA1 CACNG3 CALCR CAMK1D CCDC13 CCDC159 CCDC184 CCDC38 CCDC87 CCL25 CCL27 CCN5 CCNB3 CCR3 CCR8 CD226 CD244
CD274 CD28 CD36 CDK16 CDKN2C CDX2 CEACAM8 CEP295 CES3 CFAP97D2 CHI3L1 CHMP1A CHRDL2 CHRFAM7A CHRNA1 CHRND CIMIP4 CITED1 CLEC2D CLEC4G CLPX CMKLR1 CMPK2 CMTM8 COX8A
CPHXL2 CRB1 CSNK2A2IP DDX53 DIO3 DKKL1 DLX2 DNAH10 DNAJC5G DUSP2 DYDC1 DYM DYNLRB2 EHMT2 EIF2S3B ELF4 ELOVL3 EPX ERICH3 FAM90A1 FCN3 FGF20 FGFBP1 FGL1 FNDC9
FOXJ1 FOXN4 GAD2 GAGE10 GATD1 GCK GDF6 GJC2 GLYR1 GML GMNC GOLGA8M GPAT3 GPD1 GPR37L1 GPR68 GPX1 GRP GSTM5 GSTT4 GTF2A1L GUCY2D GYS2 HAUS1 HCRT
HCST HLA-DRB5 HNF4A ICAM2 IER5L IFT70B IKZF5 IL17REL IL2RG IL31RA INHBE INSL3 ISL1 ITIH2 KANSL2 KCNH4 KCNN4 KICS2 KLK15 KLK6 L2HGDH LGALS14 LHX2 LHX6 LKAAEAR1
LMO1 LORICRIN LOX LRP8 LRRN1 LTB4R LTK LYST MAGEA12 MAP3K13 MBOAT4 MCRIP2 MEIS2 MEOX1 MEX3A MMP3 MOV10L1 MS4A4A MYBPC3 MYH15 MYO7B MYOC NCF4 NDST4 NIM1K
NOS1 NOTCH2NLB NPFF NPIPB8 NPM2 NRDC NTNG1 OR52E5 OR56A4 ORM2 OTC OXR1 P2RX7 PADI4 PANO1 PASD1 PAX5 PCDHA13 PCDHB8 PCDHGA4 PCDHGB1 PDSS2 PENK PIGP PLCXD3
PLPP4 PPP6C PRB1 PRPF38A PTGDR PXT1 RAB3IL1 RBFOX3 REEP1 RERGL REXO2 RFPL2 RGPD4 RGPD5 RHNO1 RIPPLY2 RNASE10 RNASEL SELP SERPINA12 SF3B4 SHISA8 SIGLECL1 SLC10A4 SLC12A9
SLC17A2 SLC22A7 SLC2A7 SLC46A1 SNED1 SPEGNB SPHK1 SPINK4 SPMIP11 SPMIP6 SPON1 SPX SSC5D STAB1 STOML1 STX18 SUCLG2 SVEP1 SYCP1 SYT15B TAF9B TBX22 TECRL TEX13C TF
TMEM171 TMEM238L TMPRSS11F TMPRSS4 TOMM20L TRADD TRIAP1 TRIM72 TRIT1 TRPV5 TSPO2 TTC16 TTC22 TTLL10 TUBA4B TUSC3 TXNDC8 USP32 UTP20 UTS2B VRK1 WDR86 WDR93 WFDC10A ZC3H12D
ZMYND12 ZNF25 ZNF285 ZNF428 ZNF436 ZNF492 ZNF524 ZNF98 ZSWIM3
